Set: BRD-K67860401_GSK-3b Inhibitor VIII_HA1E_24.0_h_10.0_um
Species: Homo sapiens
Database: Harmonizome dataset LINCS L1000 CMAP Signatures of Differentially Expressed Genes for Small Molecules
Set type: small molecule perturbation
Association: gene-small molecule associations by differential expression of gene following small molecule perturbation
Measurement: gene expression by L1000 assay

Increased expression (72):
- 1060P11.3
- A2M (alpha-2-macroglobulin)
- ADAM9 (ADAM metallopeptidase domain 9)
- APOC1 (apolipoprotein C1)
- ARHGDIB (Rho GDP dissociation inhibitor beta)
- BCL2L1 (BCL2 like 1)
- BID (BH3 interacting domain death agonist)
- CAMK2N1 (calcium/calmodulin dependent protein kinase II inhibitor 1)
- CCNB1IP1 (cyclin B1 interacting protein 1)
- CD163 (CD163 molecule)
- CDKN1A (cyclin dependent kinase inhibitor 1A)
- CLU (clusterin)
- COG7 (component of oligomeric golgi complex 7)
- CORO1A (coronin 1A)
- CTSB (cathepsin B)
- CXCR4 (C-X-C motif chemokine receptor 4)
- DENND1B (DENN domain containing 1B)
- DNAJA3 (DnaJ heat shock protein family (Hsp40) member A3)
- ELP1 (elongator acetyltransferase complex subunit 1)
- ENPP2 (ectonucleotide pyrophosphatase/phosphodiesterase 2)
- EXT1 (exostosin glycosyltransferase 1)
- FCGBP (Fc gamma binding protein)
- GDF15 (growth differentiation factor 15)
- GPNMB (glycoprotein nmb)
- H1-2 (H1.2 linker histone, cluster member)
- H2BC12 (H2B clustered histone 12)
- HBD (hemoglobin subunit delta)
- HLA-DQA1 (major histocompatibility complex, class II, DQ alpha 1)
- IFNAR1 (interferon alpha and beta receptor subunit 1)
- IGFBP2 (insulin like growth factor binding protein 2)
- IGFBP5 (insulin like growth factor binding protein 5)
- IL1RN (interleukin 1 receptor antagonist)
- IPO13 (importin 13)
- ISOC1 (isochorismatase domain containing 1)
- ITGA3 (integrin subunit alpha 3)
- ITGB2 (integrin subunit beta 2)
- JAG1 (jagged canonical Notch ligand 1)
- KCTD12 (potassium channel tetramerization domain containing 12)
- LAPTM5 (lysosomal protein transmembrane 5)
- LCP1 (lymphocyte cytosolic protein 1)
- LYZ (lysozyme)
- MMP9 (matrix metallopeptidase 9)
- MSMB (microseminoprotein beta)
- MYBL1 (MYB proto-oncogene like 1)
- NDRG1 (N-myc downstream regulated 1)
- NPIPB3 (nuclear pore complex interacting protein family member B3)
- NVL (nuclear VCP like)
- OPN3 (opsin 3)
- PALLD (palladin, cytoskeletal associated protein)
- PARM1 (prostate androgen-regulated mucin-like protein 1)
- PLA2G4A (phospholipase A2 group IVA)
- PMM2 (phosphomannomutase 2)
- PNMA2 (PNMA family member 2)
- PPL (periplakin)
- PRKAR2B (protein kinase cAMP-dependent type II regulatory subunit beta)
- RFTN1 (raftlin, lipid raft linker 1)
- RGS1 (regulator of G protein signaling 1)
- RNASE2 (ribonuclease A family member 2)
- S100A8 (S100 calcium binding protein A8)
- SELENOP (selenoprotein P)
- SHB (SH2 domain containing adaptor protein B)
- SINHCAF (SIN3-HDAC complex associated factor)
- SPARCL1 (SPARC like 1)
- SPINK2 (serine peptidase inhibitor Kazal type 2)
- SPRED2 (sprouty related EVH1 domain containing 2)
- SRGN (serglycin)
- STAB1 (stabilin 1)
- TARP (TCR gamma alternate reading frame protein)
- TIMP1 (TIMP metallopeptidase inhibitor 1)
- TMEM158 (transmembrane protein 158)
- TRD (T cell receptor delta locus)
- ZNF274 (zinc finger protein 274)

Decreased expression (84):
MFAP2 MYH10 FBXO9 TGFBR3 ARL4A NEBL SULF1 TPBG FDFT1 G0S2 POLD4 CDH2 EIF5 SYNM GAS1 ANO1 SLC2A6 CKAP4 FUT8 IGF1R TGFBR2 RBFOX2 TAF10 SFRP4 RPL27A
MGP KLF2 TSPAN8 ASPH CALM1 COL5A2 IDI1 KDELR3 NDN CHMP6 SPATS2L HDAC6 ECI2 CHRDL1 TSPAN13 CXCL1 SORBS1 ALDH1A3 GPM6B ITGA6 EGR3 RPS11 TCN1 EFEMP1 MNAT1
KLF6 GPC3 TCIM COL9A3 PDZRN3 PIP SCD CDC42 HMGN3 UCHL1 MIA DACT1 SLC2A10 CHMP1B AK1 AMDHD2 CXCL8 PLEC S100A2 NIPSNAP1 RFX5 COL1A1 BAG2 SPINK1 CILP
FBLN1 SFRP1 FBN1 CDKN1C CACNA1A PTGIS CXCL12 EIF5A RXYLT1
